Organism: Rattus norvegicus
Source: Enrichr library Drug Perturbations from GEO
Set type: genes differentially expressed after treatment with a drug or compound
Resource: http://www.ncbi.nlm.nih.gov/geo/

Up-regulated or higher (315):
Aadat, Aars1, Abcb1b, Abcb4, Abhd17b, Acaa2, Acot12, Acot3, Acox1, Acox3, Acsm2, Adh6, Agmat, Agtr1a, Ahr, Aig1, Ak4, Akap5, Akr1c12, Akr1c13, Akr1c3, Akr1d1, Akr7a3, Alad, Aldh9a1,
Amacr, Amy1, Angptl4, Anpep, Anxa3, Aox3, Apoa2, Arf4, Asns, Atf5, Avpr1a, Baat, Bcar3, Bckdhb, Btg2, Capns1, Ca5a, Cars1, Cat, Cavin3, Ccnd1, Cd36, Cebpb, Cesl1, Cidea,
Cldn1, Cldn2, Cltb, Cnep1r1, Copz1, Coq3, Cotl1, Cpeb4, Cpn2, Cpox, Cpt1a, Creb3l3, Crip2, Crot, Crp, Cth, Ctsc, Ctsl, Cxcl12, Cyp26a1, Cyp2b15, Cyp2c11, Cyp2c13, Cyp2c22, Cyp2c7,
Cyp3a23-3a1, Cyp4a1, Cyp4a2, Cyp4a3, Cyp7a1, Cyp8b1, Decr1, Depdc7, Dhtkd1, Dpys, Dusp1, Ece1, Ech1, Eci1, Eef1b2, Eef2k, Egr1, Eif4ebp1, Eif5a, Elovl2, Elovl5, Entpd5, Ephx1, Ephx2, Eps8l2,
Etnk2, Exosc4, Fabp2, Fabp7, Fbxo8, Fbxw5, Fgf21, Fgfr4, Fntb, Foxa3, Fus, Fut1, G0s2, G6pc1, Gadd45a, Gars1, Gch1, Gclc, Gdf15, Ghr, Gjb2, Gna12, Gng10, Gpam, Gpd2,
Gpt, Grtp1, Gspt1, Gsr, Gss, Gsta2, Gsta5, Gstm1, Gstm2, Gstt2, Gtf2a2, Gtf2ird1, Gulo, Hadhb, Hao2, Hebp2, Herpud1, Hfe, Hhex, Hmgn2, Hsd17b6, Hspb8, Iars1, Ifngr2, Igfbp1,
Igfbp2, Inhbc, Insig2, Irs3, Itga5, Jak1, Junb, Klhdc8a, Klkb1, Kng1, Kpnb1, Kynu, Laptm4b, Larp1b, Lars1, Ldha, Lgals3, Litaf, Lmbrd1, Lrrc41, Lrrc42, Lrrc8d, M6pr, Man1a1, Man1a2,
Mapk6, Mbl2, Mcm6, Me1, Med28, Mgll, Mindy3, Mlf2, Mmadhc, Mospd3, Mpv17l, Mrpl18, Mthfd1, Mtx2, Myh14, Nars1, Nckap1, Ndufaf6, Nedd9, Nfe2l2, Ngly1, Nlrp12, Nmi, Notum, Npm1,
Nqo2, Nr1i3, Nr5a2, Nrbf2, Nupr1, Oaf, Olr59, Osgin1, Paics, Paqr7, Pck1, Pdia5, Pdk4, Pecr, Pgpep1, Phgdh, Pkp2, Pla2g12a, Plekhb1, Plin2, Plpp2, Plpp3, Pls3, Plvap, Pole4,
Polg, Ppat, Prss23, Psmc1, Psmd13, Psph, Ptgr2, Pum2, Pxmp4, Qsox1, Rab1a, Rab30, Rack1, Rarres1, Rdx, Rhoa, Rhod, Rmdn2, Rnf113a2, Rpl10, Rpl18a, Rpl7, Rps9, RT1-A1, RT1-A2,
RT1-A3, RT1-Ba, RT1-CE15, RT1-CE16, RT1-M10-ps1, RT1-M6-2, RT1-T24-4, Rtel1, Rtn4, Rwdd1, Sar1b, Sec24b, Serinc1, Serpina6, Serpina7, Sgk1, Sgpp1, Sh3gl3, Shc1, Slc16a1, Slc22a5, Slc25a11, Slc25a20, Slc25a25, Slc25a47,
Slc35d2, Slc3a2, Slc66a2, Slc6a9, Slco1b2, Slco2b1, Soat2, Sod2, Spink1, Spp2, Sqor, Srd5a1, St3gal6, Stmn1, Stradb, Sult1c3, Tapbp, Tat, NEWGENE_1311937, Tomm22, Tpst1, Trappc8, Trib3, Tspan33, Tubb2a,
Ubl3, Ubqln1, Ugt1a1, UGT1A6, Ugt1a7c, Slc22a28, Vamp7, Vapa, Vps4a, Washc3, Xpot, Yars1, Yeats4, Zfand3, Zfp36

Down-regulated or lower (284):
Cd2bp2 Aldh1b1 Gemin6 Tmem220 Snx14 Cyp17a1 Rnf7 Retsat Apof Zfp219 Ifi27 Pcm1 Dusp6 Ssx2ip Gpm6a Gm2a Mon1a Nfe2 Scap A1bg Mblac1 Chlsn Tent4a Per1 Agt
Ugcg Sall1 Banp Kcnc3 Epb41 Uqcc5 Akr1b7 Nnmt Ndufv3 Polg2 Nfib Tra2a Slc25a21 Acaa1a Hbb-b1 Klf13 Tuba1a Amd1 Gchfr Rtp4 Adra1b Ndufaf2 Pdrg1 Serpina10 Cept1
Chmp4c Fam216a Abhd17c F2r Lamp1 Fn3k Cxcl1 Sds Ufl1 Cyp2t1 Pfkfb1 Sez6 Cavin2 Rabl6 Myo6 Slc25a1 Inpp5b Por F12 Pabpc2 Ikbip Resp18 Dao Rpl10a Psmd5
Spart Saa4 Tmem11 Acat1 Cyp4v3 Serf1 Klhl7 Cyp2j3 Sdad1 Zfp386 Mknk2 Snx5 Parg Plrg1 Hba-a3 Ica1 Cdh1 Pithd1 Sart1 Dbil5 Coq10b Rev1 Leng1 Prg4 Khk
Fam174c Fabp4 Zc3h11a Aacs Rdh7 Map2k6 Bpgm Srsf6 Dnajc3 Actr2 Cd14 L3hypdh Adap2 Atp5mg Dio1 Itga1 Fcna Clic2 Sdsl Pals1 Plbd2 Nmrk1 Thrb Orai1 Hacd3
Cpsf3 Slc25a4 Becn1 Vcam1 Qprt Nfia Sorbs2 Zbtb35 Ca3 Morn2 Mmaa Eif2b1 Otc Ikbke Stim2 Acly Cfp Vwa7 Sdc1 Wfdc21 Ptgr1 Pbsn Trmt61a Tmem256 Spindoc
Pigu Dab2 Csad Sult1a1 Atp2a2 Ltbp4 Tent5a Ctdspl Lipa Ggact Ugt2b1 Frk Ccdc12 Il6r Bcas2 Cmc1 Ddx18 Cxcl13 Cnih1 Lcmt2 Plek2 Sc5d Rnd2 Mpv17l2
Nde1 Hmgcr Nol8 Rasd1 Hsp90b1 Pdgfa Asgr1 Acat2 Abcg2 Hddc3 Per2 B3galt1 A2m Tmem50b Nampt Bloc1s1 Plekhf2 Lyve1 Adk Fh Manf Prpf38b Hsd17b12 Hspa14 Hdac11
Blvra Rfx1 Hbs1l Fkbp5 Mrpl41 Lamtor2 Brf2 Usp2 Ppp4r2 Lrrk1 Rasip1 Lcn12 Pten Pdk2 Slc33a2 Ifi47 Bnip2 Atp1a1 Ptprd Tmem9 Mad2l1bp Mrps11 Ahsp Rida Rpl30
Acot13 Adgrb2 Iah1 Ybx3 Tpi1 Rae1 Socs2 Ncald Snrnp48 Slfn3 Zrsr2 Emcn Ucp2 Gcdh Ndufs3 Ppa1 Slc40a1 Cdo1 Col1a2 Rnf149 Ubd Zfp354a Afp Ctss Scyl1
Selenbp1 Sin3a Map2k3 Gda Nop53 Cpz Cst3 Prodh2 Dnase2 Hebp1 Aqp1 Mttp Mvd Rbm38 Uba5 Tmem160 S100g Klc4 Dhx30 Nxpe4 Lpin1 Slc39a5 Ivns1abp Htra1 Kdsr
Cry1 Slc2a5 Alox15 Tmpo Chordc1 Hsp90aa1 Dnajb6 Ccdc134 Nfix Slc37a4

Gene set: PBDE 47 CID 95170 rat GSE19868 sample 3392
Study: GSE19868
